# BRD-K25638721

Organism: Homo sapiens
Source: Harmonizome dataset LINCS L1000 CMAP Chemical Perturbation Consensus Signatures
Set type: small molecule perturbation
Association: gene-small molecule associations by differential expression of gene following small molecule perturbation
Measurement: gene expression by L1000 assay

Increased expression (61):
CNDP2, COL4A6, LPAR4, SERPINA1, SKIL, TMOD2, MSX2, SLC14A1, SRGN, GUCA1A, TGM2, ADAM3A, GTPBP10, RARS2, OR2B6, NOL10, MAGEB3, ZNF780B, ELOVL6, BCL7A, ZNF155, CDC20, MSTN, IFNA8, FAM13C,
NR2F6, C1QA, TBC1D2B, TOPBP1, SLC4A10, P2RY1, TMC7, BPESC1, C1QB, GABPA, KNL1, FAM186A, ZFHX3, CAT, SLC7A7, PCDHGB6, UPK2, TINAGL1, RNF32, ANKRD36BP2, DGKE, ACOXL, RNF128, MTSS1, SLC1A4,
SLC20A1, SEMA3D, FPR3, CCDC144A, GABRA6, CD9, PDE12, XIAP, RBMXL2, CCDC88C, GPRC5C

Decreased expression (62):
- RPS4Y1 (ribosomal protein S4 Y-linked 1)
- GNAI1 (G protein subunit alpha i1)
- PSMD4 (proteasome 26S subunit ubiquitin receptor, non-ATPase 4)
- STAT5B (signal transducer and activator of transcription 5B)
- MRPS2 (mitochondrial ribosomal protein S2)
- CCR4 (C-C motif chemokine receptor 4)
- PMFBP1 (polyamine modulated factor 1 binding protein 1)
- PSORS1C2 (psoriasis susceptibility 1 candidate 2)
- SLC39A2 (solute carrier family 39 member 2)
- LORICRIN (loricrin cornified envelope precursor protein)
- PSIP1 (PC4 and SRSF1 interacting protein 1)
- EDF1 (endothelial differentiation related factor 1)
- RPS5 (ribosomal protein S5)
- ZNF140 (zinc finger protein 140)
- TYRP1 (tyrosinase related protein 1)
- SLURP1 (secreted LY6/PLAUR domain containing 1)
- CPA4 (carboxypeptidase A4)
- ASIC2 (acid sensing ion channel subunit 2)
- RAB11FIP2 (RAB11 family interacting protein 2)
- KRT1 (keratin 1)
- DSG1 (desmoglein 1)
- H1-6 (H1.6 linker histone, cluster member)
- MT4 (metallothionein 4)
- EPHX3 (epoxide hydrolase 3)
- KRT31 (keratin 31)
- SPINK5 (serine peptidase inhibitor Kazal type 5)
- SLC35B1 (solute carrier family 35 member B1)
- CDSN (corneodesmosin)
- PPFIA2 (PPFI scaffold protein A2)
- GPRC5D (G protein-coupled receptor class C group 5 member D)
- IL22RA1 (interleukin 22 receptor subunit alpha 1)
- LY6G6C (lymphocyte antigen 6 family member G6C)
- IL11RA (interleukin 11 receptor subunit alpha)
- PGLYRP4 (peptidoglycan recognition protein 4)
- WHR1 (winged helix repair factor 1)
- USP32P2 (ubiquitin specific peptidase 32 pseudogene 2)
- DDX11 (DEAD/H-box helicase 11)
- GFRA4 (GDNF family receptor alpha 4)
- IPPK (inositol-pentakisphosphate 2-kinase)
- KRT2 (keratin 2)
- PTCH2 (patched 2)
- NQO2 (N-ribosyldihydronicotinamide:quinone dehydrogenase 2)
- LCE2B (late cornified envelope 2B)
- ERCC4 (ERCC excision repair 4, endonuclease catalytic subunit)
- ATP10B (ATPase phospholipid transporting 10B (putative))
- PDHX (pyruvate dehydrogenase complex component X)
- PROP1 (PROP paired-like homeobox 1)
- GLO1 (glyoxalase I)
- RPL12 (ribosomal protein L12)
- GJD2 (gap junction protein delta 2)
- ADAMTS7 (ADAM metallopeptidase with thrombospondin type 1 motif 7)
- EPHA4 (EPH receptor A4)
- NUP188 (nucleoporin 188)
- SERPINB2 (serpin family B member 2)
- CD2AP (CD2 associated protein)
- RPL31 (ribosomal protein L31)
- RACK1 (receptor for activated C kinase 1)
- RPL23A (ribosomal protein L23a)
- KRT38 (keratin 38)
- SURF1 (SURF1 cytochrome c oxidase assembly factor)
- MDFIC (MyoD family inhibitor domain containing)
- ITGA2B (integrin subunit alpha 2b)
